Set: cytarabine, 2xEC50, 5 d 6253 human GSE6930 sample 3424
Species: Homo sapiens
Database: Enrichr library Drug Perturbations from GEO
Study: GSE6930
Set type: genes differentially expressed after treatment with a drug or compound
Resource: http://www.ncbi.nlm.nih.gov/geo/

Up-regulated or higher (276):
ATP1A1, CORO1C, MOAP1, PRDX4, RPL34, CD63, MAP1LC3B, ADM, RAP1B, GJA1, CENPU, HCLS1, EPHA2, CCN1, PTTG1IP, FTL, EEF1A1, CUTA, ARPC5L, CD164, COL21A1, FTH1P5, S100A10, TFPI2, EFNB2,
TPT1, SMAGP, MKNK2, TCEAL9, SHC1, COX6A1, DSTN, RIN2, DDAH1, FAM53C, DNTTIP2, TPM2, ENC1, MSX1, PGF, RPLP1, TUBB3, ATP1B1, CES1, ITM2B, VOPP1, DBI, TM9SF3, NETO2, SLC38A2,
CLTA, TAX1BP3, LITAF, CREG1, GPNMB, DENR, ANXA5, TAGLN2, CDKN1A, PHLDA2, APLP2, KRT18, CCN2, ARMCX3, CAV1, SNAP23, FN1, LDHB, ATP6V0E1, LAPTM4A, ITM2A, EIF2S2, IER3, TAF9, ANXA2,
BLCAP, RPS27, UFC1, ATP6V1E1, KDM3A, IL1A, SPRY2, THY1, NTS, SLC5A6, KRT8, DGKD, TAGLN, NPIPA1, WASHC2C, NCOA4, IGFBP2, S100P, KRTAP4-7, H2BC5, ATP1B3, CDC37, SDCBP, RPS27A, RAB13,
ITM2C, LY96, PNP, CLIC1, ARF4, EIF2B2, ARL6IP1, PMAIP1, WASHC2A, EFHD2, GPR137B, POLR2L, HEXB, VCL, DHCR24, RPLP0, USP33, CALM2, SNX7, OAT, TMA7, KLF10, MTCH2, UBAP2, ATP6V0B,
B2M, MEST, AKAP12, ACTN1, TOP1, DAPK1, PSAP, MEA1, MT2A, TIMP3, CDK2AP1, SEC11A, GRP, NET1, RPS23, UBE2A, LAMP1, TUBA1B, RRAGC, RTN4, RPS24, LASP1, SPARC, UBA52, RGL1,
UBC, EEF1B2, TMSB4X, KHDC4, SGK1, ATP6V1G1, FKBP1A, DENND10, VIM, TUBA1A, RND3, DDX5, CRA, MAFB, FAT1, PAM, IRAK1, EIF3D, ATP6V0D1, RPL39, YPEL5, ERH, PEA15, NPC2, TUBB6,
SLC38A1, ARL8B, UFD1, PKIG, SLC5A3, RAB5IF, SERINC1, NPY, SLC20A1, KDSR, ARPC2, AMIGO2, NR0B1, PTDSS1, PALM2AKAP2, CHST6, COL4A2, UTS2, DNAJA1, MGST3, DLK1, FSTL1, ORC6, POMP, LAMTOR3,
TMX2, IGFBP4, PRNP, GNG11, EEF2, LBH, BTG1, FCGRT, RPS5, H2AC6, TGFBI, ZFAND5, ABHD6, CSRP1, CRY1, FUCA1, SERPINE2, FLNC, ZNF280A, DTL, MMP3, MMP1, HGS, H2BC12, UPP1,
RRM2, MT1X, TSPAN13, SLC35F2, SSR4, CSTB, DNAJC12, GLA, UCHL1, TPM1, TRIB1, TBC1D9, YBX1, ARHGAP29, SERPINB7, TOR1B, RPS21, TNFAIP6, GDF15, RGS5, HSD17B12, A2M, GLRX5, SH2B3, STX3,
CNN3, MYL6, CXCL8, GADD45A, AMOTL2, MYL12B, MTCH1, DUSP6, LAMP2, ANXA1, ALDOA, PLK2, COCH, MAFF, DEGS1, RGS2, PODXL, DRG1, LOC399491, PKD1P1, NPTN, TIMP1, NPY1R, DKK2, ATP6V1D,
FTH1

Down-regulated or lower (324):
AARS1, ACAT1, ACOT13, ADAR, ADH5, ADSL, AKR1A1, ALDH2, ALDH9A1, ANP32A, ANP32B, ANP32E, APIP, ARHGEF6, ASNS, ASPM, ASS1, ATF4, ATIC, ATP5F1A, ATP5F1B, ATP5F1C, ATP5MC2, ATP5MC3, ATP5PO,
ATRAID, ATXN10, AURKA, B3GNT1, BAG6, BANF1, BEX3, BNIP3, BUB1B, C1QBP, CACYBP, CAPNS1, CARM1, CBS, CBX1, CCNB1, CCNG1, CCT3, CCT4, CCT5, CDC20, CDKN3, CETN3, CHCHD2, CHMP2A,
CHPT1, CIRBP, CNOT7, COL1A2, COX17, COX7C, COX8A, CRYZ, CS, CSTPP1, CYC1, DARS1, DCXR, DDHD2, DDIT4, DDX1, DDX47, DDX50, DGUOK, DLD, DLGAP5, DUT, DYNC1I2, ECI2, EIF3E,
EIF4B, EIF4H, ELP4, ENO2, ENTREP3, EPRS1, ESD, ETFA, FADS1, FADS2, FAM162A, FAM171A1, FDX1, FEZ2, FKBP4, FXR1, GABARAPL2, GCSH, GINS1, GINS2, GLG1, GLO1, GMPS, GNB1, GNPAT,
GSTA4, GSTP1, H1-10, H3-3A, H3P6, H4C3, HAX1, HLTF, HMGB2, HMGB3, HMGN1, HMGN2, HMGN3, HNRNPA2B1, HNRNPA3, HNRNPC, HNRNPDL, HNRNPL, HNRNPR, HPF1, HSD17B4, HSP90AA1, HSP90AB1, HSPA1A, HSPB1,
HSPD1, HSPE1, HYOU1, IARS1, IARS2, IDH1, ILF2, IMMT, IMPDH2, IPO5, IRAK1BP1, ITGB3BP, JTB, KDM1A, KYAT3, LANCL1, LBR, LDHA, LMBRD1, MACROH2A2, MAGED1, MAIP1, MAPK6, MARS1, MAT2B,
MATR3, MCM2, MCM6, MDH1, MDH2, METTL5, MMADHC, MORF4L1, MORF4L2, MRPL16, MRPL23, MRPL3, MRPL39, MRPL48, MRPL58, MRPS27, MTIF2, MTX2, MZT2B, NAT10, NCKAP1, NDUFA1, NDUFA13, NDUFA7, NDUFA9,
NDUFAB1, NDUFB4, NDUFB6, NDUFS1, NDUFS2, NFU1, NHP2, NIF3L1, NIPSNAP1, NIPSNAP2, NKX2-2, NRDC, NSA2, NSMCE4A, NTAQ1, NUCKS1, NUDT11, NUDT15, NUP37, NUP88, ODC1, PBK, PCK2, PDHB, PFKM,
PFKP, PFN2, PGM1, PHB2, PHGDH, PHIP, PIGP, PIR, PLA2G4A, PLK1, PNRC2, POLR2G, POLR2H, POP5, PPA2, PPIB, PRAME, PRC1, PRDX6, PRIM1, PRKCB, PRKRA, PRMT1, PRPS1, PSMA1,
PSMA3, PSMB4, PSMB6, PSMC1, PSMC2, PSMC6, PSMD1, PSMD10, PSMD14, PSMD4, PSMD6, PSMD7, PSME1, PSMG2, PTGES3, PTMA, PTTG1, RAD23A, RAN, RBMX, RFC4, RHBDL2, RPA3, RPF1, RPL10A,
RPL13, RPL24, RPL3, RPL36, RPL36A, RPL41, RPL7A, RPL8, RPS29, RPS8, RPS9, RSL24D1, RTRAF, RUVBL1, RUVBL2, SARS1, SCD, SERPINF1, SF3A3, SHLD2, SHMT2, SLC25A5, SLC25A6, SMC4, SNRPA,
SNRPA1, SNRPB, SNRPD1, SNRPD2, SNRPF, SPA17, SPCS1, SRI, SRSF2, SRSF3, SRSF4, SSRP1, SUCLG1, TAF10, TCEA1, TCERG1, THYN1, TIMCC, TKT, TMEM258, TMSB15A, TOMM20, TOMM7, TOMM70, TOP2B,
TPX2, TRAP1, TRMT112, TRMT5, TUBB, TUFM, TXNDC5, TXNIP, UBE2E3, UBE2S, UCP2, UQCRC1, UQCRFS1, VBP1, VCP, VPS28, VPS51, WDR12, XIST, XPOT, XRCC5, XRCC6, YARS1, YWHAE
